Gene set: CPC001 PC3 6H-prostaglandin e2-10.0
Species: Homo sapiens
Database: Enrichr library LINCS L1000 Chem Pert
Set type: genes differentially expressed after treatment with a drug or compound
Resource: https://clue.io/

Up-regulated or higher (35):
- DPF2 (double PHD fingers 2)
- RPA1 (replication protein A1)
- WNT7A (Wnt family member 7A)
- C5 (complement C5)
- RB1 (RB transcriptional corepressor 1)
- ZNF821 (zinc finger protein 821)
- NRIP3 (nuclear receptor interacting protein 3)
- CTAG2 (cancer/testis antigen 2)
- DDX27 (DEAD-box helicase 27)
- TGFBR2 (transforming growth factor beta receptor 2)
- ALG6 (ALG6 alpha-1,3-glucosyltransferase)
- PARM1 (prostate androgen-regulated mucin-like protein 1)
- REEP4 (receptor accessory protein 4)
- PHKB (phosphorylase kinase regulatory subunit beta)
- HNRNPH2 (heterogeneous nuclear ribonucleoprotein H2)
- CLCA2 (chloride channel accessory 2)
- ITCH (itchy E3 ubiquitin protein ligase)
- IFT74 (intraflagellar transport 74)
- PTPRC (protein tyrosine phosphatase receptor type C)
- MARS1 (methionyl-tRNA synthetase 1)
- GMFB (glia maturation factor beta)
- ENTREP3 (endosomal transmembrane epsin interactor 3)
- WSB2 (WD repeat and SOCS box containing 2)
- BRD3OS (BRD3 opposite strand)
- TBX10 (T-box transcription factor 10)
- IMPG1 (interphotoreceptor matrix proteoglycan 1)
- GABRA4 (gamma-aminobutyric acid type A receptor subunit alpha4)
- KCND3 (potassium voltage-gated channel subfamily D member 3)
- CD320 (CD320 molecule)
- NPEPL1 (aminopeptidase like 1)
- ZNF10 (zinc finger protein 10)
- RREB1 (ras responsive element binding protein 1)
- NQO2 (N-ribosyldihydronicotinamide:quinone dehydrogenase 2)
- ZBTB35 (zinc finger and BTB domain containing 35)
- MPZL1 (myelin protein zero like 1)

Down-regulated or lower (22):
- CREM (cAMP responsive element modulator)
- ULK2 (unc-51 like autophagy activating kinase 2)
- PRKAR1B (protein kinase cAMP-dependent type I regulatory subunit beta)
- SLC5A6 (solute carrier family 5 member 6)
- CCDC181 (coiled-coil domain containing 181)
- TALDO1 (transaldolase 1)
- CRYZ (crystallin zeta)
- ATP6V0E2 (ATPase H+ transporting V0 subunit e2)
- ACTL8 (actin like 8)
- DOCK6 (dedicator of cytokinesis 6)
- ACSBG1 (acyl-CoA synthetase bubblegum family member 1)
- NFIL3 (nuclear factor, interleukin 3 regulated)
- TANC2 (tetratricopeptide repeat, ankyrin repeat and coiled-coil containing 2)
- BABAM2 (BRISC and BRCA1 A complex member 2)
- PTBP2 (polypyrimidine tract binding protein 2)
- ALDH6A1 (aldehyde dehydrogenase 6 family member A1)
- PRKAR1A (protein kinase cAMP-dependent type I regulatory subunit alpha)
- PLEKHH3 (pleckstrin homology, MyTH4 and FERM domain containing H3)
- TCEA2 (transcription elongation factor A2)
- REX1BD (required for excision 1-B domain containing)
- EIF2S2 (eukaryotic translation initiation factor 2 subunit beta)
- ATF7IP (activating transcription factor 7 interacting protein)
